Gene set: Esmolol (hydrochloride)_A-427
Species: Homo sapiens
Database: Harmonizome dataset Tahoe Therapeutics Tahoe 100M Perturbation Atlas
Description: Esmolol (hydrochloride) perturbation in A-427 cell line (Tahoe Therapeutics)
Set type: drug perturbation
Association: gene-drug perturbation associations by differential expression of gene following drug perturbation
Measurement: gene expression by RNA-seq

Increased expression (100):
NLGN1, SEMA3A, PDE4D, GAPDH, HSP90AA1, AREG, DST, CELF2, ACTG1, SLC38A2, TENM3, PABPC1, EGR1, SMC4, SRRM2, ANKRD12, H1-0, SLC7A11, CMIP, YAP1, RAB7A, ERBB4, DTNA, EHBP1, PFN1,
EDARADD, MKI67, CCN2, ENO1, TGM2, ROBO2, PDGFC, ERC1, SNCA, SMURF2, ADIPOR2, POLR2A, LOC112694756, MAP1B, DPYD, MYL12B, ERBIN, LPP, RIMS2, RPL28, LARP1, TNFRSF10B, GNB1, ANKRD28, MTAP,
PA2G4, ANXA1, ANKS1B, MARCHF4, LRRTM4, AGAP1, AXIN2, SEMA3C, EEF2, CCDC88A, PRRC2A, RAD51B, ARPC5, LDHA, ZSWIM6, HLA-A, TPI1, GSK3B, RPS8, TEAD4, HMGA2, NEBL, ITGBL1, ZNF638, TOP2A,
ANKRD17, LOC102724023, RASAL2, RPL13A, ANKRD11, EIF4B, NCEH1, RNF213, TBL1XR1, VTI1A, POTEF, CEP112, CENPF, VCL, NF1, UBE2E2, YWHAE, P4HB, ADGRG6, RPL27, CENPE, SPRED2, SCD, STAT3, CRIM1

Decreased expression (100):
- SLC2A3 (solute carrier family 2 member 3)
- TMSB10 (thymosin beta 10)
- ERRFI1 (ERBB receptor feedback inhibitor 1)
- NPM1 (nucleophosmin 1)
- ITGB1 (integrin subunit beta 1)
- HSP90B1 (heat shock protein 90 beta family member 1)
- HNRNPU (heterogeneous nuclear ribonucleoprotein U)
- FXR1 (FMR1 autosomal homolog 1)
- CLTC (clathrin heavy chain)
- TXNRD1 (thioredoxin reductase 1)
- FTL (ferritin light chain)
- CALM2 (calmodulin 2)
- EIF4A2 (eukaryotic translation initiation factor 4A2)
- TAF15 (TATA-box binding protein associated factor 15)
- CPOX (coproporphyrinogen oxidase)
- EEF1A1 (eukaryotic translation elongation factor 1 alpha 1)
- MATR3 (matrin 3)
- ASPH (aspartate beta-hydroxylase)
- NIPBL (NIPBL cohesin loading factor)
- RPS2 (ribosomal protein S2)
- XPO1 (exportin 1)
- HNRNPUL2 (heterogeneous nuclear ribonucleoprotein U like 2)
- IL6ST (interleukin 6 cytokine family signal transducer)
- KDM3A (lysine demethylase 3A)
- MAP3K2 (mitogen-activated protein kinase kinase kinase 2)
- BIRC2 (baculoviral IAP repeat containing 2)
- RPL38 (ribosomal protein L38)
- NDUFV2 (NADH:ubiquinone oxidoreductase core subunit V2)
- FAR1 (fatty acyl-CoA reductase 1)
- OGA (O-GlcNAcase)
- KMT2E (lysine methyltransferase 2E (inactive))
- IPO7 (importin 7)
- ATP11A (ATPase phospholipid transporting 11A)
- SERPINB2 (serpin family B member 2)
- PJA2 (praja ring finger ubiquitin ligase 2)
- NKTR (natural killer cell triggering receptor)
- THOC1 (THO complex subunit 1)
- RPL4 (ribosomal protein L4)
- EIF2AK1 (eukaryotic translation initiation factor 2 alpha kinase 1)
- ERO1A (endoplasmic reticulum oxidoreductase 1 alpha)
- MGAT4C (MGAT4 family member C)
- PPP2R2A (protein phosphatase 2 regulatory subunit Balpha)
- CCT4 (chaperonin containing TCP1 subunit 4)
- DSG2 (desmoglein 2)
- DKK1 (dickkopf Wnt signaling pathway inhibitor 1)
- HSP90AB1 (heat shock protein 90 alpha family class B member 1)
- SERINC3 (serine incorporator 3)
- SKIC3 (SKI3 subunit of superkiller complex)
- GOLT1B (golgi transport 1B)
- PPP1CB (protein phosphatase 1 catalytic subunit beta)
- ATP2C1 (ATPase secretory pathway Ca2+ transporting 1)
- LUC7L3 (LUC7 like 3 pre-mRNA splicing factor)
- MED13L (mediator complex subunit 13L)
- CAPZA2 (capping actin protein of muscle Z-line subunit alpha 2)
- UQCRQ (ubiquinol-cytochrome c reductase complex III subunit VII)
- TMEM123 (transmembrane protein 123)
- PNRC1 (proline rich nuclear receptor coactivator 1)
- HNRNPA3 (heterogeneous nuclear ribonucleoprotein A3)
- P4HA1 (prolyl 4-hydroxylase subunit alpha 1)
- RPLP1 (ribosomal protein lateral stalk subunit P1)
- FGFR1OP2 (FGFR1 oncogene partner 2)
- RPS18 (ribosomal protein S18)
- MLLT10 (MLLT10 histone lysine methyltransferase DOT1L cofactor)
- BTG3 (BTG anti-proliferation factor 3)
- FYTTD1 (forty-two-three domain containing 1)
- ITGA6 (integrin subunit alpha 6)
- ATP11B (ATPase phospholipid transporting 11B (putative))
- YES1 (YES proto-oncogene 1, Src family tyrosine kinase)
- TFPI (tissue factor pathway inhibitor)
- DERA (deoxyribose-phosphate aldolase)
- NCOA1 (nuclear receptor coactivator 1)
- CDK19 (cyclin dependent kinase 19)
- CCT8 (chaperonin containing TCP1 subunit 8)
- RPL41 (ribosomal protein L41)
- CTTN (cortactin)
- RNF168 (ring finger protein 168)
- KIDINS220 (kinase D interacting substrate 220)
- TGIF1 (TGFB induced factor homeobox 1)
- RPS23 (ribosomal protein S23)
- PIK3CA (phosphatidylinositol-4,5-bisphosphate 3-kinase catalytic subunit alpha)
- PPP2R5E (protein phosphatase 2 regulatory subunit B'epsilon)
- LANCL1 (LanC like glutathione S-transferase 1)
- RPL32 (ribosomal protein L32)
- PDZD8 (PDZ domain containing 8)
- PREPL (prolyl endopeptidase like)
- TOP6BL (TOP6B like initiator of meiotic double strand breaks)
- RPL31 (ribosomal protein L31)
- TOP2B (DNA topoisomerase II beta)
- TIPRL (TOR signaling pathway regulator)
- VIM (vimentin)
- COPB2 (coat protein complex I subunit beta 2)
- KLHL24 (kelch like family member 24)
- PPM1L (protein phosphatase, Mg2+/Mn2+ dependent 1L)
- ARRDC3 (arrestin domain containing 3)
- AHR (aryl hydrocarbon receptor)
- CKAP5 (cytoskeleton associated protein 5)
- PDIA5 (protein disulfide isomerase family A member 5)
- FUBP1 (far upstream element binding protein 1)
- RPS20 (ribosomal protein S20)
- PARD6B (par-6 family cell polarity regulator beta)
